pimethixene
Homo sapiens, Harmonizome dataset LINCS L1000 CMAP Chemical Perturbation Consensus Signatures

Set type: small molecule perturbation
Association: gene-small molecule associations by differential expression of gene following small molecule perturbation
Measurement: gene expression by L1000 assay

Increased expression (21):
EPHB2, GLI2, CANT1, PTCH2, TCHH, ECE2, SLC43A3, CSRP1, NOX1, EDA, PXDC1, PRKCQ, SORBS3, CCN6, C3orf36, RUBCNL, SOX9, KIF16B, APBB1, QKI, KRT31

Decreased expression (11):
KLHDC2, GSTZ1, PRPF4, SNAP25, GLE1, TATDN2, RBM34, PRKAG2, CTNNA2, POLE3, MSL2
